BRD-K76694128_DCC-2036_A375_24_h_1.11_um
Homo sapiens, Harmonizome dataset LINCS L1000 CMAP Signatures of Differentially Expressed Genes for Small Molecules

Set type: small molecule perturbation
Association: gene-small molecule associations by differential expression of gene following small molecule perturbation
Measurement: gene expression by L1000 assay

Increased expression (106):
- PLSCR3 (phospholipid scramblase 3)
- ETS2 (ETS proto-oncogene 2, transcription factor)
- MAF (MAF bZIP transcription factor)
- 1060P11.3
- SULT1A1 (sulfotransferase family 1A member 1)
- RETREG1 (reticulophagy regulator 1)
- NSG1 (neuronal vesicle trafficking associated 1)
- ARMCX6 (armadillo repeat containing X-linked 6)
- S100A4 (S100 calcium binding protein A4)
- MAN2A1 (mannosidase alpha class 2A member 1)
- SORD (sorbitol dehydrogenase)
- GSTA4 (glutathione S-transferase alpha 4)
- ATF3 (activating transcription factor 3)
- DHRS1 (dehydrogenase/reductase 1)
- LUM (lumican)
- TNS1 (tensin 1)
- LRRC17 (leucine rich repeat containing 17)
- TST (thiosulfate sulfurtransferase)
- MINDY1 (MINDY lysine 48 deubiquitinase 1)
- C14orf132 (chromosome 14 open reading frame 132)
- CCND2 (cyclin D2)
- NIPSNAP1 (nipsnap homolog 1)
- ALDOA (aldolase, fructose-bisphosphate A)
- BTG2 (BTG anti-proliferation factor 2)
- LAMP2 (lysosome associated membrane protein 2)
- PFDN5 (prefoldin subunit 5)
- LTBP1 (latent transforming growth factor beta binding protein 1)
- ANXA4 (annexin A4)
- REC8 (REC8 meiotic cohesin complex component)
- SFTPB (surfactant protein B)
- CDH1 (cadherin 1)
- SEMA5A (semaphorin 5A)
- TPD52L1 (TPD52 like 1)
- KLF4 (KLF transcription factor 4)
- CKB (creatine kinase B)
- PRAF2 (PRA1 domain family member 2)
- PDGFC (platelet derived growth factor C)
- TMED10 (transmembrane p24 trafficking protein 10)
- THBS2 (thrombospondin 2)
- POLD4 (DNA polymerase delta 4, accessory subunit)
- ID1 (inhibitor of DNA binding 1)
- CAPN3 (calpain 3)
- QPRT (quinolinate phosphoribosyltransferase)
- SLC2A10 (solute carrier family 2 member 10)
- TUG1 (taurine up-regulated 1)
- PBLD (phenazine biosynthesis like protein domain containing)
- RGCC (regulator of cell cycle)
- PDLIM1 (PDZ and LIM domain 1)
- BEX3 (brain expressed X-linked 3)
- PPIC (peptidylprolyl isomerase C)
- FEZ1 (fasciculation and elongation protein zeta 1)
- TCEAL4 (transcription elongation factor A like 4)
- DKK3 (dickkopf Wnt signaling pathway inhibitor 3)
- DDAH2 (DDAH family member 2, ADMA-independent)
- PEG3 (paternally expressed 3)
- BBOX1 (gamma-butyrobetaine hydroxylase 1)
- MAGED1 (MAGE family member D1)
- WDR13 (WD repeat domain 13)
- ACTA2 (actin alpha 2, smooth muscle)
- HOOK2 (hook microtubule tethering protein 2)
- CHIC2 (cysteine rich hydrophobic domain 2)
- MAGED2 (MAGE family member D2)
- MYLK (myosin light chain kinase)
- WFDC1 (WAP four-disulfide core domain 1)
- MVP (major vault protein)
- SLC35E3 (solute carrier family 35 member E3)
- TUBA1A (tubulin alpha 1a)
- KRT19 (keratin 19)
- GATM (glycine amidinotransferase)
- ADD3 (adducin 3)
- LGALS3BP (galectin 3 binding protein)
- PTPRC (protein tyrosine phosphatase receptor type C)
- RPS4Y1 (ribosomal protein S4 Y-linked 1)
- CPM (carboxypeptidase M)
- BEX1 (brain expressed X-linked 1)
- NREP (neuronal regeneration related protein)
- PYGL (glycogen phosphorylase L)
- TSPAN8 (tetraspanin 8)
- TLE4 (TLE family member 4, transcriptional corepressor)
- FBLN5 (fibulin 5)
- NDRG2 (NDRG family member 2)
- FXYD3 (FXYD domain containing ion transport regulator 3)
- PTN (pleiotrophin)
- GSTP1 (glutathione S-transferase pi 1)
- AAMDC (adipogenesis associated Mth938 domain containing)
- RBP1 (retinol binding protein 1)
- IDH1 (isocitrate dehydrogenase (NADP(+)) 1)
- PAMR1 (peptidase domain containing associated with muscle regeneration 1)
- MATN2 (matrilin 2)
- MXRA5 (matrix remodeling associated 5)
- CRABP2 (cellular retinoic acid binding protein 2)
- SYT11 (synaptotagmin 11)
- PGGHG (protein-glucosylgalactosylhydroxylysine glucosidase)
- IFI6 (interferon alpha inducible protein 6)
- PRDX2 (peroxiredoxin 2)
- AOPEP (aminopeptidase O (putative))
- MEIS1 (Meis homeobox 1)
- PSME1 (proteasome activator subunit 1)
- DCN (decorin)
- SKIC8 (SKI8 subunit of superkiller complex)
- BEX4 (brain expressed X-linked 4)
- ADIRF (adipogenesis regulatory factor)
- TCTA (T cell leukemia translocation altered)
- FGFR3 (fibroblast growth factor receptor 3)
- PDIA3 (protein disulfide isomerase family A member 3)
- CRYAB (crystallin alpha B)

Decreased expression (69):
GRWD1, S100A9, NNMT, ALDH1A3, COL6A2, BIRC2, CEMIP2, SLC39A8, CCL19, BAG3, GLS, SLC29A1, KRT81, PRR15L, SLC35F2, FOSL1, RPS6KA1, SCGB2A2, SMURF2, CCND1, TMEM123, UTP18, IL1R2, COL4A2, HSPA1A,
FKBP11, H2BC8, AGPAT5, PLOD2, HSPH1, P2RX5, DKK1, KRT7, SLC16A3, YWHAE, EFHD2, CALML5, NR1H2, TCTN1, IGHM, PLAUR, KYNU, DPT, TNFRSF12A, DUSP4, POLR1G, CXCL8, FABP5, CXCL5, CDC25A,
CXCL1, S100A8, COL4A1, EIF5A, STX1A, MMP9, GCLM, CXCL6, IER3, CSGALNACT1, CCDC86, FASN, MOK, PUS7, TGFB1, VDAC1, SPRY2, ELK3, CYP1B1
